MBLAC1
Homo sapiens, CM4AI KOLF21J CRISPRi Gene Perturbation Atlas, Harmonizome

Up-regulated genes (217):
AADACL3, ADGRD1, ADGRD2, ALLC, AMIGO1, APOBEC3H, APOC4, ARHGDIG, ARRDC2, ASB18, ASPA, ATP2C2, ATXN1, AUH, AVPR1A, AZIN2, B3GNT8, BRICD5, BTBD19, BTK, BTN1A1, C19orf18, C1GALT1C1L, C8orf48, CCDC110,
CCDC13, CCDC184, CCT6B, CD177, CD79A, CEP89, CER1, CFAP47, CHAC1, CHCHD3, CIMAP2, CMKLR1, CNBD1, CNR2, COPZ1, COX15, COX7B2, CSTL1, CTXN2, CYGB, CYP2A13, CYP3A4, CYS1, DCAF4L1, DGCR6L,
DHRS4L2, DLX3, DLX4, DRC5, DSE, DUSP13B, EEF2KMT, ELFN2, ELOA2, ENTPD3, EOMES, EPO, ERH, ESRRB, EZH2, FBLN7, FGF4, FNDC1, FNDC11, FRAT1, GBX1, GDPD3, GGACT, GIP, GJD2,
GNG8, GPR149, GPR22, GRAP, GRIN3A, H2BC7, HAT1, HDLBP, HEG1, HLA-A, HLA-G, IFIT1B, IFITM3, IGSF10, IHO1, IL11RA, IL16, IL17C, IL17REL, IL40, IL4I1, IMPG1, IQUB, IRF2BPL, ITIH2,
KCNC3, KDELR3, KIF5B, KPNA7, LCN12, LCP2, LECT2, LHX4, LIMK2, LOC122455342, LOC124903233, LPA, LRRIQ4, LRRN4, LURAP1L, LY96, LYG1, MAGIX, MAPK8IP2, MBLAC1, MC1R, MCM9, MGAM, MIP, MOG,
MORN5, MYL4, MYO1A, MYOM3, NDUFAF1, NIM1K, NLRP1, NOTCH2NLR, NR1I2, ORM2, OSR2, PAG1, PAQR6, PATL2, PCDHB16, PDE2A, PDK4, PJVK, PLAAT4, PLD4, PLEKHN1, PRAM1, PRRT1B, PRSS51, PTGDS,
RCHY1, REC114, REEP2, REM2, REN, RFX5, RGL4, RNF183, RSPH6A, RTBDN, S100A3, SAG, SBSN, SELENOH, SELENOT, SEPTIN6, SEPTIN8, SHCBP1L, SLC25A12, SLC36A2, SLC39A1, SLC51B, SLC6A12, SLC6A3, SLC7A10,
SLC9A8, SPARC, SPIN1, SPINK9, SUFU, SUOX, TACSTD2, TCAP, TCEA3, TCERG1L, TEX55, THAP12, THBD, TLK2, TMEM190, TMEM215, TMEM217, TMEM236, TNFRSF13B, TNFRSF19, TP73, TPPP3, TRARG1, TRHR, TSPAN31,
TUBA3D, TUBB1, UBE2L5, UBE2N, USP18, VPS39, WDR6, WNT16, XKRX, ZBED6, ZBTB12, ZFP57, ZNF557, ZNF582, ZNF648, ZNF843, ZNF98
